Organism: Rattus norvegicus
Source: Enrichr library DrugMatrix
Set type: genes differentially expressed in rat or human cells and tissues after a compound
Resource: https://ntp.niehs.nih.gov/drugmatrix/

Up-regulated or higher (279):
Dlc1, Stard10, Phlda1, Rpl10, Pde4dip, Tpsb2, Thbs4, Apobec1, Med24, Pld2, Pcsk7, Foxa3, Prdx1, Map3k12, Slc6a8, Pklr, Penk, Perp, Tnf, Miga2, Rps10, Son, Ackr3, Pmp22, Fbxw5,
Cox7b, Glod5, Tob2, Myh9, Mybpc3, Shank3, Zfp36, Tpm2, Tgoln2, Sgcb, Ybx1, Csrp1, Anxa5, Anxa1, Smad5, Rpl6, Gldc, Mag, Slc26a8, Uqcrc2, Cidea, Lamp2, Rps7-ps20, Kcna2, Apoe,
Nrbp2, Clu, Jtb, Trak2, Use1, Dapk1, Cox6a2, Rps19, Lamb2, LOC100125365, Stx4, Cltc, Map2k5, Gem, Eif4a1, Tmed2, Cd36, Cox5a, Faap24, Kmt2b, Gpx3, Flna, S100a4, Cox17, Ehd2,
Tuba1b, Ndufa10l1, Abi3bp, Pck1, Herpud1, Txnip, Lum, Ier2, Adamts1, Rcan2, Wbp2, Acta2, Chchd3, Tubb4b, Slc4a3, Psmd11, Serping1, Rbis, Popdc2, Atp5mc2, Mtus1, Adra2b, Jam2, Dennd5a, Dusp2,
Ddc, Rpl39, Adra1b, Acly, Coq10a, Fhl1, Rai14, Iftap, Rangrf, Isca1, Napg, Plpp3, Arfgef1, Rarres2, Vps4a, Ccr5, Morc3, Srsf5, Rps17, Slc38a2, Rpsa, Rrp7a, Pecr, Alpk3, Atp6v1f,
C17h6orf62-ps1, Ptgr1, Med1, Nedd4, Mgp, Adora3, Sik1, Gda, Vwf, Ppp4r3a, Tns1, Nlgn2, Ca3, Ccn3, Atp5mf, Fasn, Cops4, Dgat2, Pts, Ppp2ca, Hrg, Col4a1, Eif5, Khdc4, Dennd2b,
Bri3, Capn15, Vegfa, Hdac5, Hacd2, Obscn, Gask1b, Sgta, Klf4, RGD1561181, Smim7, Hmga2, Isyna1, Slain2, Nipsnap1, Akt2, Depp1, Ak3, Scn7a, Fos, Atf3, Rps3a, Sytl2, Tmem212, Psmd2,
Katnbl1, Dkk3, Alas1, Asic3, Ndufb8, G0s2, Pdpk1, Per1, Aoc3, Lgals3, Mrps5, Ccl5, Isg20l1, Jun, Id3, Inhbe, Pnpla2, Ppp1cc, Ppm1a, Npy, Ghdc, Hspa8, Enc1, Rpl32, Ppm1f,
Papss1, C1qa, Ldhb, Gatad2b, Agpat2, Tarbp2, Col4a5, Rnaset2, Cd63, Pdk1, Fgf9, Shmt2, Rgs2, Tpt1, Sars1, Uqcrh, Pabir1, Myh11, Cdo1, Kat2b, Tagln, Rack1, Ibsp, Pln, Phlda3,
Gstp1, Cryab, Hipk1, Septin2, Serpini2, Trim35, Tln1, Fmc1, Nudt4, Ctdsp1, Hadhb, Lrp1, Src, Sptbn1, Numa1, Ppp1r18, Chst10, Sorbs1, Bzw2, Cnn1, Ccng1, Baat, Vps51, Fabp4, Tppp3,
Selenop, Rps15, Sln, Fam111a, Tacr1, Snrnp200, Gsta2, Egr1, Dusp11, Mif, Dhrs7c, Dsp, Ccn2, Ewsr1, Tagln2, Asxl1, Itm2c, Sulf2, Fth1, Gclm, Csrp3, Btg2, Sert1, Atp5po, Atp5mc1,
Pdlim3, Nptxr, Ucp1, Tmed9

Down-regulated or lower (320):
Ndrg4, Acadvl, Memo1, H1f0, Ndufv2, Ccdc167, Inpp5a, Gtf2h5, Snw1, Selenow, Rps20, Scp2, Tnni3k, Acaa2, Klhl41, Sdhb, Mrpl42, Pdk2, Timm10, Adi1, Wsb2, Rtn1, Trim72, Zeb1, Hibadh,
Pcolce, Mrpl41, Ttn, Emc2, Cdc5l, Mrps16, Nfib, Ddit4l, Tmem11, Hk1, Azi2, Cisd1, Agl, Mrpl27, Snrnp27, Sod2, Tnfsf12, C13h1orf115, Hspb7, Acat1, Sparcl1, Doc2g, Sh3bgr, Ca14, Ccnd2,
Ndufb11, Sox18, Qki, Tmem126a, Tmem65, Hspb8, Slu7, Psma6, Churc1, Cdkn1a, Mrpl45, Lrrfip2, Mrps14, Retsat, Nexn, Rab5a, Ap1s2, Tmod3, Phb2, Acta1, Mpnd, Serf2, Atp5pb, Fhl2, Tprg1l,
Mrpl16, Commd8, Arl2bp, Cs, Tmcc2, Wdr1, Timm8a1, Snx3, Dlat, Tsc22d4, Hsbp1, Trap1, Spink8, Alkbh3, Mrpl28, Psmb4, Mdh1, Rps11, Echdc2, Acadm, Mrpl11, Gnb1, Myl3, Atp1b1, Spop,
Cdc42, Fam162a, Ramp2, Ctnnal1, Mrps7, Osbpl9, Slc35f5, Actr10, Mrps35, Hspb3, Lsm5, Dhrs11, Park7, Slc25a20, Arf4, Cavin3, Ppa1, Stmn1, Zfp36l1, Abhd18, Msrb1, Fam98a, Xpo7, Eef1g, Ankrd13c,
Sdhd, Cox10, Mlip, Macrod1, Larp4b, Plpp7, Pxmp2, Tpm1, Napa, Immt, Mpst, Bmal1, Hcfc1r1, Psma4, Gbe1, Mrps24, Lypla2, Mrps33, Usp5, Cul3, Manbal, Babam2, Hbs1l, Ckm, Dusp7,
Rnf10, Nnt, Cox7a2l, Mrps9, LOC690109, Amfr, Atp5mc3, Arid2, Rpl23, Cycs, Rnf7, Hopx, LOC685548, Nme2, Pacsin2, Ndufa3, Mrps25, Igfbp5, Ldha, Tcea3, Kiaa1191, Tmem147, Gadd45a, Tnfrsf12a, Mrpl30,
Dnpep, Ciapin1, Cd1d1, Mrfap1, Rpl29, Ccdc141, Bcas2, Nrep, Sypl1, Cd74, Ndufs7, Pfdn1, Hnrnpk, Kgd4, Ints14, Pkig, Bpgm, Ptpn11, Emc10, Dffa, Sdcbp, Sf3b2, Pdp1, Hspb6, Pmvk,
Gpcpd1, Tmem150a, Gpc1, Mtx2, Aifm1, Mrpl21, Zfand6, Ola1, Pgam1, Guk1, Ywhah, Hadh, Btf3, Plec, Btbd1, Nptn, Ubl3, Mpc1, Ucp2, Cdv3l1, Psma2, Micos10, Ppp1r3c, S100a16, Ccz1,
Mtmr2, Mtch2, Dpagt1, Tardbp, Vdac2, Hhatl, Ugp2, Sparc, Coa5, Arl8b, Dnaja2, Cox14, Dram2, Ndufb5, Sub1, Smap2, RGD1565889, Bckdhb, Calm3, Secisbp2l, Nap1l4, Tcp11l2, Acadl, Prph, Txn1,
Tmem50b, Tbca, St3gal6, Apln, Bag2, Acads, Lmcd1, Nit1, Cox8b, Dcn, Rps8, Pacsin3, Atp5f1a, Mrps30, Cacna2d1, RGD1561117, Ptgr2, Mrps12, LOC120102456, Clpx, Akt1, Lmod2, Itga7, Cggbp1, Pcsk6,
Grpel1, Smpd1, Mfn2, Samm50, G3bp2, Pacc1, Ube2f, Ppp3ca, Pcbp1, Ube2b, Dst, Alas2, Cfl1, Myadm, Ptpa, Ldhal1, Cpt1b, Tmem80, Atp5f1c, Ndufaf8, Apoo, Efr3a, Rsad2, Akr1b1, Pgap6,
Zfp330, Mrpl17, Hspe1, Kpna3, Tmem38a, Lias, Plcg1, Pgk1, Usp28, Slc25a4, Tcp1, Ndufb7, Raly, Rab11a, Pole4, Ddx6, Tnni3, Rhot1, Pmpca, Rbm18

Gene list: Oxybutynin-230 mg/kg in Water-Rat-Heart-5d
